CRCGN017_MCF10A.WT.HP_24H:D21
Homo sapiens, Harmonizome dataset Carcinogenome Chemical Perturbation Carcinogenicity Signatures

2-aminofluorene 11.02 um perturbation at 24 h in MCF10A.WT.HP (Carcinogenome)

Set type: small molecule perturbation
Association: gene-small molecule perturbation associations by differential expression of gene following small molecule perturbation
Measurement: gene expression by L1000 assay

Increased expression (6):
- GFOD1 (Gfo/Idh/MocA-like oxidoreductase domain containing 1)
- ACAA1 (acetyl-CoA acyltransferase 1)
- NOSIP (nitric oxide synthase interacting protein)
- FIS1 (fission, mitochondrial 1)
- MCTS1 (MCTS1 re-initiation and release factor)
- CNRIP1 (cannabinoid receptor interacting protein 1)

Decreased expression (25):
- TUBB6 (tubulin beta 6 class V)
- NUP85 (nucleoporin 85)
- PCCB (propionyl-CoA carboxylase subunit beta)
- DHRS7 (dehydrogenase/reductase 7)
- BASP1 (brain abundant membrane attached signal protein 1)
- CD320 (CD320 molecule)
- DYNLT3 (dynein light chain Tctex-type 3)
- SNCA (synuclein alpha)
- NGRN (neugrin, neurite outgrowth associated)
- HS2ST1 (heparan sulfate 2-O-sulfotransferase 1)
- TMEM94 (transmembrane protein 94)
- KCTD2 (potassium channel tetramerization domain containing 2)
- SUMO4 (small ubiquitin like modifier 4)
- GGA3 (golgi associated, gamma adaptin ear containing, ARF binding protein 3)
- THAP11 (THAP domain containing 11)
- DNAAF3 (dynein axonemal assembly factor 3)
- LLGL2 (LLGL scribble cell polarity complex component 2)
- MRPS7 (mitochondrial ribosomal protein S7)
- SAP30BP (SAP30 binding protein)
- XK (X-linked Kx blood group antigen, Kell and VPS13A binding protein)
- IGFBP7 (insulin like growth factor binding protein 7)
- MRPL58 (mitochondrial ribosomal protein L58)
- TLCD3A (TLC domain containing 3A)
- GDF15 (growth differentiation factor 15)
- CDR2L (cerebellar degeneration related protein 2 like)
